AE-78-XJ76_0.01uM
Homo sapiens, Harmonizome dataset NIBR DRUG-seq U2OS MoA Box Gene Expression Profiles

Dose=0.01uM, 3-(3-Amino-2-methylphenyl)-1-(trans-4-hydroxycyclohexyl)-6-methyl-1H-indole-5-carbonitrile, KDM1A/B targeting KDM1A (Novartis, 130201615)

Link: https://pubchem.ncbi.nlm.nih.gov/compound/130201615
Set type: drug perturbation
Association: gene-drug perturbation associations by differential expression of gene following drug perturbation
Measurement: gene expression by RNA-seq

Increased expression (7):
- UQCR10 (ubiquinol-cytochrome c reductase, complex III subunit X)
- TMSB10 (thymosin beta 10)
- TIMM8B (translocase of inner mitochondrial membrane 8 homolog B)
- RPL35 (ribosomal protein L35)
- RPL23 (ribosomal protein L23)
- MYL2 (myosin light chain 2)
- RPS15A (ribosomal protein S15a)
